Gene set: CPC012 HT29 6H-BRD-K73418978-10.0
Species: Homo sapiens
Database: Enrichr library LINCS L1000 Chem Pert
Set type: genes differentially expressed after treatment with a drug or compound
Resource: https://clue.io/

Up-regulated or higher (22):
AAGAB, GBE1, HMOX1, MAP2K2, MEIS3P1, MOG, MTMR7, NBR1, NCR3, NPEPL1, PDGFRA, PYGL, REEP4, RPA1, RREB1, SIGLEC8, SMYD3, SPICE1, SYNRG, TADA3, TNFRSF25, ZNF10

Down-regulated or lower (8):
CEP97 AMACR APEH CAMK2B C2 CCL18 PUM2 ARRB1
